# CRCGN015_HEPG2_48H:C13

Organism: Homo sapiens
Source: Harmonizome dataset Carcinogenome Chemical Perturbation Carcinogenicity Signatures
Set type: small molecule perturbation
Association: gene-small molecule perturbation associations by differential expression of gene following small molecule perturbation
Measurement: gene expression by L1000 assay

oxyquinoline 101.47 um perturbation at 48 h in HEPG2 (Carcinogenome)

Increased expression (3):
- CHN1 (chimerin 1)
- GNA15 (G protein subunit alpha 15)
- ZFP36 (ZFP36 zinc finger CCCH-type)

Decreased expression (3):
- PCCB (propionyl-CoA carboxylase subunit beta)
- RAI14 (retinoic acid induced 14)
- PLS1 (plastin 1)
